Variant H2A Bbd Processing GSE38770 2
Homo sapiens, Enrichr library RNAseq Automatic GEO Signatures Human

Study: GSE38770
Set type: genes differentially expressed between conditions of a GEO RNA-seq study

Up-regulated or higher (250):
ABCA1, ABCA8, ABCB1, ABCC8, AC003989.4, ADAMTS6, ADGRB3, AGO4, AKR1B15, AMMECR1LP1, ANO3, ARHGAP21, ARHGAP28, ARHGAP36, ARMCX3, ASS1, ATP5PDP4, ATXN1, B4GALT4, BLID, BLOC1S6, BOC, C1QTNF3, C5, C6orf120,
CACNA2D1, CACNB2, CADM2, CCDC122, CCDC180, CCPG1, CD163, CD55, CD83, CDH11, CFAP44, CFAP54, CFH, CGA, CH17-258A22.4, CLGN, CLN5, COL8A1, COX7C, CPEB4, CPED1, CPM, CREM, CTC-295J13.3, CTC-303L1.1,
CTD-2146O16.1, CTD-2194F4.2, CTD-2375G15.1, CTD-2528L19.4, CTSC, CTSO, CYFIP2, CYP3A5, CYSLTR1, CYSLTR2, DAB2, DENND1B, DICER1, DLG2, DNAJC10, DNER, DSC2, DSC3, ECEL1, EGFLAM, EPB41L4B, ERVW-1, ETNPPL, FAM120C, FAM13C,
FAM3C, FAM3C2P, FAM43A, FBLN7, FBXW10B, FER1L4, FGF13, FGF14, FGG, FLRT3, FNDC3A, FNDC3B, FNDC9, FOXP2, FST, GABARAPL1, GABPB2, GADL1, GFPT1, GNPTAB, GNRHR2, GOLGA4, GPAT2, GPCPD1, GPM6B,
GPR18, GPRIN3, GXYLT1, HERC2P8, HEY1, HGF, HS6ST3, HSPA8P4, HTN1, HTR2B, IGSF10, IL6R, IRS2, ITM2B, ITPR1, KCNE4, KHDRBS3, KIAA0232, KIAA0825, KIAA1328, KLHL22, KLRD1, KRT18P31, LONRF2, LPAR6,
LRP1B, LRRN3, MAL2, MAP2, MINAR1, MORC4, MRPL35P1, MYO16, NAV3, NDUFB4P2, NPEPPS, NTNG1, OLFM1, OMG, OPN3, OTOG, OTOGL, PABPC1P11, PCK1, PDE10A, PDE1A, PDE1C, PDE3B, PDK4, PDXDC2P,
PI15, PLEKHA5, PLEKHH1, PLPP3, PLPP5, PLXNA4, PON2, POSTN, PPARA, PPARGC1A, PRKCQ, PRKD1, PTGFR, PTGS2, PTPRO, QRICH2, RAB11FIP1P1, RAD17P2, RCN1, REDIC1, RIMBP3B, ROBO2, RORC, RP1-37M3.8, RP11-1023L17.1,
RP11-1023L17.2, RP11-124L9.2, RP11-153M7.3, RP11-307N16.6, RP11-385D13.1, RP11-419C5.2, RP11-677N16.1, RP11-823P9.3, RP11-9J18.1, RP3-497J21.1, RPL12P20, RPL30P13, RPS6KA2, RUNDC3B, SCARA5, SCART1, SCFD1, SCUBE1, SECISBP2, SEMA3D, SERPINB12, SERPINB5, SERPINE2, SERTM1, SERTM2,
SFXN2, SGK1, SH3GL2, SH3YL1, SLC16A14, SLC16A6, SLC16A9, SLC2A13, SLC44A5, SLC8A3, SNAP25, SNCAIP, SNED1, SORBS2, SPARCL1, SPINK13, SPINK5, SPP2, SPTLC3, SSTR2, ST8SIA3, STAG3L1, STOX2, SUCO, SVEP1,
TAS2R14, TBC1D8B, TENT5A, TESC, TFPI, THSD7A, TMEM106A, TMEM179, TMEM212, TMEM45A, TNFAIP3, TNFRSF11B, TNFSF10, TRPM6, TULP3, TVP23C, TYRP1, UBE2L2, USH1C, VAV3, VEGFC, VWA7, WSB1, ZBTB20, ZNF471

Down-regulated or lower (250):
TENM2, SLC6A15, GLIPR2, ATP2B4, NRP2, SAE1, PTPRB, ALPK2, FADS3, POLR1G, COL16A1, DLG5, MYLK, CD70, MMP2, HIF1A, TM7SF3, EEF1A2, EZR, AGTRAP, EEF2K, MPZL2, CRIP2, CMTM4, TGM1,
CMTM6, CA9, BICD2, SHISAL1, GLIPR1, PMEPA1, RBM27, NPNT, KRT19, A2M, ARFGEF3, PTPRJ, PTGS1, TPM2, AASDHPPT, RAB27B, EMP1, DDAH1, ICAM1, ITGB4, DKK3, ATL3, LRRC8D, CD24, ANXA8,
ZBED10P, PPM1L, AFAP1L1, MYOF, CAV2, TMTC2, AMIGO2, NEDD9, HEG1, CNN3, CLP1, SLC6A6, IRAG1, MYC, LOXL2, SYT12, GPNMB, L1CAM, IL7R, C1orf198, CORO1C, SYTL5, ELN, DOCK11, COTL1,
LBH, FNDC1, THBS3, PPM1H, EFEMP1, CAVIN2, MICAL2, VSIR, ERMP1, SLC39A10, FN1, GJA1, NEURL1B, NELL2, UBASH3B, TGM2, AKR1B1, AQP1, NPTX1, TIMP4, BCAR3, SEC23A, LYPD1, TRIM47, TMEM43,
UHMK1, STAC, ACTA2, SLC41A2, CD109, ACTN1, CXADR, TIMP3, ALPP, NTN4, HSPB1, NNMT, KIF5B, KRT4, CDH13, KRT7, LIMS2, CAPN2, TAGLN, DAPK1, FRMD6, TMT1B, COASY, STOM, DSE,
VOPP1, SHROOM3, PKIB, TNNC1, PLEKHA6, EDN2, ITGB3, ADORA2B, ABCA3, GBP1, ARSI, STAMBPL1, C1R, ANXA8L1, ANXA3, CDCP1, PTK2B, ATP8B1, TNC, AJUBA, VDR, STRA6, KRT17, PLCXD2, PDE2A,
PROM1, TMEM47, NIPAL3, TXNDC5, AGL, EPAS1, ITGA11, LPCAT2, KRT18, TINAGL1, ITGA1, LTBP2, BDNF, B4GALT1, PNMA2, NID1, SCN2A, IL20RB, PROS1, CPA4, CDS2, IL18, PITPNM3, MPZL3, NGEF,
PTPN1, ALCAM, FERMT2, RAN, ROS1, IGF1R, SLCO1B3, PLA2R1, CRYAB, ITGA3, TEK, KCNN4, KRT14, MORF4L1, IGFBP7, CCND1, TLL1, MGLL, BMP4, SLC2A3, POMK, CRIP1, S100A16, EVA1A, GSN,
EPHA2, C1S, CHST11, AMOTL2, AP1M2, CDC42EP3, C11orf86, RBM15B, NDRG1, ANLN, KRT8, TNFRSF12A, ARF3, AXL, UNC13D, ETFA, CAV1, CRABP2, C3, BCAT1, WWC1, CEMIP, PCYOX1L, KRT80, CDH2,
TMPRSS3, AOX1, TPM1, COL1A1, FAP, ACTG2, JPH2, TMED7, DLAT, GCNT1, SLC43A3, WNT5A, TNFAIP6, ADAMTS15, MFAP5, FRAS1, CHRNA9, LAMB3, HSPB8, MYO5C, CCN1, SCN3A, FOXS1, PNPO, MYL9
